Organism: Homo sapiens
Source: Harmonizome dataset DeepCoverMOA Drug Mechanisms of Action
Set type: drug perturbation
Association: gene-small molecule associations by differential expression of gene following small molecule perturbation
Measurement: protein expression by mass spectrometry

High expression (99):
NR1D2 CILK1 SNX29 CEP290 EEIG2 FAM110A VCF1 KIAA1586 ABHD2 PHLDB3 METTL26 CYP1A1 SH2B3 VIM DALRD3 LMTK2 CHAC1 CAPN6 NRP1 SERPINE1 ARL6IP6 TNFRSF21 COX19 DNAJB2 ZNF707
ZNF658 FHOD3 PTPN21 GCH1 PEX19 PLA2G12A ALMS1 CNTROB KLF4 ZNF749 DNAL4 PLEKHG6 TTC8 MIIP DCAF12 ZFP30 WHR1 KLK10 ARG2 NRXN3 NPDC1 RETREG1 OSTM1 CUL7 SMIM19
STING1 DIPK1B PEX2 CES2 FYRD1 ADCK5 MUS81 HMGCR H1-0 PBX3 KDELR3 FAM53C TMBIM6 TNFRSF12A SOS2 ABCC9 MLF1 PARP16 NMNAT3 TRIB3 SOX13 TNIP2 UPP1 NUS1 ABHD3
ABRAXAS1 TMEM160 CABLES2 ZBED8 ANKS6 PIGW MSANTD3 MBP ENO1 DPP8 MCL1 MAPK7 HPS1 PIGX KLK7 FSIP2 PUM2 KPTN MYRF B3GALNT1 MEX3A SNRNP35 NR1D1 BRD7

Low expression (100):
- TOR4A (torsin family 4 member A)
- TMEM205 (transmembrane protein 205)
- PLIN2 (perilipin 2)
- FAR1 (fatty acyl-CoA reductase 1)
- MCOLN3 (mucolipin TRP cation channel 3)
- LTBP4 (latent transforming growth factor beta binding protein 4)
- GALNT14 (polypeptide N-acetylgalactosaminyltransferase 14)
- TRMT11 (tRNA methyltransferase 11)
- DNAH6 (dynein axonemal heavy chain 6)
- ZFP64 (ZFP64 zinc finger protein)
- DYRK2 (dual specificity tyrosine phosphorylation regulated kinase 2)
- COA5 (cytochrome c oxidase assembly factor 5)
- ICAM1 (intercellular adhesion molecule 1)
- TSPAN5 (tetraspanin 5)
- OSMR (oncostatin M receptor)
- ZBTB44 (zinc finger and BTB domain containing 44)
- S100A3 (S100 calcium binding protein A3)
- NPHP3 (nephrocystin 3)
- CLDN3 (claudin 3)
- NAPB (NSF attachment protein beta)
- SLC10A4 (solute carrier family 10 member 4)
- TNFSF9 (TNF superfamily member 9)
- ZDHHC12 (zDHHC palmitoyltransferase 12)
- TSPAN14 (tetraspanin 14)
- TMEM222 (transmembrane protein 222)
- FSTL1 (follistatin like 1)
- ADAM19 (ADAM metallopeptidase domain 19)
- TMEM40 (transmembrane protein 40)
- EVA1C (eva-1 homolog C)
- MT-CO2 (mitochondrially encoded cytochrome c oxidase II)
- TMEM259 (transmembrane protein 259)
- MYORG (myogenesis regulating glycosidase)
- COXFA4 (cytochrome c oxidase associated subunit FA4)
- FJX1 (four-jointed box kinase 1)
- MINPP1 (multiple inositol-polyphosphate phosphatase 1)
- RASSF5 (Ras association domain family member 5)
- WNT10B (Wnt family member 10B)
- FGFBP1 (fibroblast growth factor binding protein 1)
- SELENON (selenoprotein N)
- PCOLCE2 (procollagen C-endopeptidase enhancer 2)
- FAR2 (fatty acyl-CoA reductase 2)
- POMT2 (protein O-mannosyltransferase 2)
- ENTPD6 (ectonucleoside triphosphate diphosphohydrolase 6)
- VWA1 (von Willebrand factor A domain containing 1)
- FOXRED2 (FAD dependent oxidoreductase domain containing 2)
- TMEM106C (transmembrane protein 106C)
- EPDR1 (ependymin related 1)
- HLA-E (major histocompatibility complex, class I, E)
- RNF13 (ring finger protein 13)
- HYCC2 (hyccin PI4KA lipid kinase complex subunit 2)
- CD81 (CD81 molecule)
- NOP10 (NOP10 ribonucleoprotein)
- MED31 (mediator complex subunit 31)
- SVBP (small vasohibin binding protein)
- SLC1A3 (solute carrier family 1 member 3)
- DPY19L4 (dpy-19 like 4)
- GFOD1 (Gfo/Idh/MocA-like oxidoreductase domain containing 1)
- FOSB (FosB proto-oncogene, AP-1 transcription factor subunit)
- MICB (MHC class I polypeptide-related sequence B)
- PRRG1 (proline rich and Gla domain 1)
- PWWP2B (PWWP domain containing 2B)
- SLC71A2 (solute carrier family 71 member 2)
- FAM193A (family with sequence similarity 193 member A)
- MGAT4B (alpha-1,3-mannosyl-glycoprotein 4-beta-N-acetylglucosaminyltransferase B)
- ZNF296 (zinc finger protein 296)
- ITGAV (integrin subunit alpha V)
- ZNF483 (zinc finger protein 483)
- SGCB (sarcoglycan beta)
- S100A2 (S100 calcium binding protein A2)
- GALNT18 (polypeptide N-acetylgalactosaminyltransferase 18)
- DNAJC3 (DnaJ heat shock protein family (Hsp40) member C3)
- GGCX (gamma-glutamyl carboxylase)
- ARHGAP44 (Rho GTPase activating protein 44)
- PLEKHH2 (pleckstrin homology, MyTH4 and FERM domain containing H2)
- GRAMD1A (GRAM domain containing 1A)
- TMEM131L (transmembrane 131 like)
- COQ10B (coenzyme Q10B)
- FKBP2 (FKBP prolyl isomerase 2)
- SAYSD1 (SAYSVFN motif domain containing 1)
- EFNB2 (ephrin B2)
- MT-CO1 (mitochondrially encoded cytochrome c oxidase I)
- CLCN5 (Cl-/H+ antiporter 5)
- FASTK (Fas activated serine/threonine kinase)
- NAA80 (N-alpha-acetyltransferase 80, NatH catalytic subunit)
- RAB40C (RAB40C, member RAS oncogene family)
- ZNF91 (zinc finger protein 91)
- SEMA6B (semaphorin 6B)
- NABP1 (nucleic acid binding protein 1)
- CACNA2D2 (calcium voltage-gated channel auxiliary subunit alpha2delta 2)
- ZNF823 (zinc finger protein 823)
- REEP1 (receptor accessory protein 1)
- RMI2 (RecQ mediated genome instability 2)
- NEMP1 (nuclear envelope integral membrane protein 1)
- ENTPD7 (ectonucleoside triphosphate diphosphohydrolase 7)
- MSLN (mesothelin)
- NECTIN3 (nectin cell adhesion molecule 3)
- GJC1 (gap junction protein gamma 1)
- MAN1A1 (mannosidase alpha class 1A member 1)
- MIB2 (MIB E3 ubiquitin protein ligase 2)
- PHF1 (PHD finger protein 1)

Set: PD173212
Link: https://pubchem.ncbi.nlm.nih.gov/compound/9916734
